CPC014 HCC515 6H-stock1s-53863-10.0
Homo sapiens, Enrichr library LINCS L1000 Chem Pert

Set type: genes differentially expressed after treatment with a drug or compound
Resource: https://clue.io/

Up-regulated or higher (92):
CCL25, CEP104, ZSCAN16, NCR3, MELK, ALDH1B1, BCL7C, ZNF839, TCP10L3, CAPN10, GNG5, CEP76, ZP2, KIRREL1, PLPBP, ZRSR2, HSP90B1, ECEL1, FBXL12, HNRNPA3, HIGD1B, ARIH1, PSMB5, ZNF586, IGHM,
BSPRY, PTGES, ZNF93, HNF4G, ZNHIT6, HLF, AK2, NREP, POLR1HASP, POLR2I, DICER1, PHGDH, NCR1, ZPBP, CRTAP, IFT22, INTS9, DTNA, PGRMC1, PBX1, PKLR, ARL4C, HOMER2, ANGPT2, CD44,
HSPH1, EXOG, FBXO24, MTMR7, RAD50, HAVCR1, ZZEF1, NBR1, MEIS3P1, GLP2R, AQP1, CPD, ZSCAN12, ITPR1, ASCL1, DTL, HTR5A, ZNHIT1, EZH1, GLO1, MT1G, POU5F1P4, FPGS, GPR22, CFH,
UTP14A, ZKSCAN5, C5, MAP2K2, PTK2B, CDK10, CEP57, ARHGEF3, PMEPA1, HEMK1, DMWD, ZYX, TRIM13, ZNRF4, HIGD2A, NPHP4, TLCD3A

Down-regulated or lower (76):
- HTR3A (5-hydroxytryptamine receptor 3A)
- AOAH (acyloxyacyl hydrolase)
- EPB41L1 (erythrocyte membrane protein band 4.1 like 1)
- SMNDC1 (survival motor neuron domain containing 1)
- CALU (calumenin)
- STAT5B (signal transducer and activator of transcription 5B)
- ARHGAP33 (Rho GTPase activating protein 33)
- ADD3 (adducin 3)
- BNIP3L (BCL2 interacting protein 3 like)
- BHLHE41 (basic helix-loop-helix family member e41)
- HIF1AN (hypoxia inducible factor 1 subunit alpha inhibitor)
- ELSPBP1 (epididymal sperm binding protein 1)
- TMCO1 (transmembrane and coiled-coil domains 1)
- MTCL1 (microtubule crosslinking factor 1)
- GABRA4 (gamma-aminobutyric acid type A receptor subunit alpha4)
- ABCC8 (ATP binding cassette subfamily C member 8)
- RFC2 (replication factor C subunit 2)
- GKN1 (gastrokine 1)
- CHPF2 (chondroitin polymerizing factor 2)
- CCL5 (C-C motif chemokine ligand 5)
- BRD4 (bromodomain containing 4)
- CCL4 (C-C motif chemokine ligand 4)
- ABCC6 (ATP binding cassette subfamily C member 6)
- HBB (hemoglobin subunit beta)
- ALX3 (ALX homeobox 3)
- PLSCR1 (phospholipid scramblase 1)
- BBLN (bublin coiled coil protein)
- RPN1 (ribophorin I)
- C11orf71 (chromosome 11 open reading frame 71)
- CHD7 (chromodomain helicase DNA binding protein 7)
- CLEC7A (C-type lectin domain containing 7A)
- CLEC1B (C-type lectin domain family 1 member B)
- NFIB (nuclear factor I B)
- CLOCK (clock circadian regulator)
- DAXX (death domain associated protein)
- AP1M2 (adaptor related protein complex 1 subunit mu 2)
- BLMH (bleomycin hydrolase)
- CSTF1 (cleavage stimulation factor subunit 1)
- CNOT7 (CCR4-NOT transcription complex subunit 7)
- CASP10 (caspase 10)
- IPO13 (importin 13)
- UBE3C (ubiquitin protein ligase E3C)
- AURKA (aurora kinase A)
- AP3S2 (adaptor related protein complex 3 subunit sigma 2)
- ATF7IP (activating transcription factor 7 interacting protein)
- CDC27 (cell division cycle 27)
- LRRC15 (leucine rich repeat containing 15)
- ALDOA (aldolase, fructose-bisphosphate A)
- PRCP (prolylcarboxypeptidase)
- CHRNG (cholinergic receptor nicotinic gamma subunit)
- SLC25A13 (solute carrier family 25 member 13)
- DPT (dermatopontin)
- AKR1C1 (aldo-keto reductase family 1 member C1)
- CPNE6 (copine 6)
- CHD3 (chromodomain helicase DNA binding protein 3)
- NCK1 (NCK adaptor protein 1)
- GNAT1 (G protein subunit alpha transducin 1)
- IARS2 (isoleucyl-tRNA synthetase 2, mitochondrial)
- EIF4EBP1 (eukaryotic translation initiation factor 4E binding protein 1)
- BBIP1 (BBSome interacting protein 1)
- RASA1 (RAS p21 protein activator 1)
- CLIP1 (CAP-Gly domain containing linker protein 1)
- ADM (adrenomedullin)
- ACRV1 (acrosomal vesicle protein 1)
- HDAC6 (histone deacetylase 6)
- EXOSC2 (exosome component 2)
- TEAD3 (TEA domain transcription factor 3)
- ALDH9A1 (aldehyde dehydrogenase 9 family member A1)
- CASP2 (caspase 2)
- EIF5A (eukaryotic translation initiation factor 5A)
- ASPH (aspartate beta-hydroxylase)
- HROB (homologous recombination factor with OB-fold)
- PLEKHH3 (pleckstrin homology, MyTH4 and FERM domain containing H3)
- ADH1C (alcohol dehydrogenase 1C (class I), gamma polypeptide)
- CDH17 (cadherin 17)
- CYP3A4 (cytochrome P450 family 3 subfamily A member 4)
